Organism: Mus musculus
Source: Enrichr library HDSigDB Mouse 2021
Set type: gene signatures collected for Huntington's disease research
Resource: https://www.hdinhd.org/

Genes (1352):
Tbpl1, Myo9b, Glmp, Adamtsl4, Srebf2, Def8, Sorbs1, Pacsin3, Psma3, Rmi2, Ndufb5, Dpm3, Lrsam1, Cfap47, Pkd2, P2rx1, Nup160, Ssc4d, Nup155, Dok3, Tspo, Plcb2, Sltm, Metap2, Vps52,
Trem2, Morc4, Commd2, Dab2, Id3, Adam28, Ssrp1, Pomt1, Bnip2, Jam3, Spc25, Rsrp1, Nt5dc1, Sapcd2, Cep290, Rrp15, St8sia1, Nae1, Mettl9, Scamp2, Oprd1, Psap, Tia1, Arrb1, Wbp4,
Itgb5, Psmd11, Gnrh1, Mst1, Pigq, Prkra, Edem2, Brat1, Mrpl32, Tmub2, Tnfaip2, Sec62, Hspa14, P4ha2, Med4, Atox1, Ccdc9b, Ak1, Snrpc, Klf12, Trnt1, Tmx2, Dock10, Nfkbia, Isyna1,
Noa1, Bag6, Paqr4, Slc29a3, Neu1, Slc37a2, Phip, Scarb1, Maged2, Pgm2l1, Aspscr1, Tram1, Gdi2, Slc25a46, Ppdpf, Pdcd7, Orc3, Igflr1, Hoxb7, Lgmn, Strn4, Coxfa4, Gng11, Mcm4, Pus7,
Shb, Eif3i, Gbgt1, Papolb, Pnkd, Trip6, Ebf1, Efemp2, Agap1, Lin9, Tfam, Ppa1, Gmppa, Tubb3, Tysnd1, Ints10, Dlgap5, Hs3st2, Gnas, Rab4b, Cfap46, Sugt1, Cldn15, Nip7, Best1,
Pmp22, Prg4, Pdlim7, Gpx7, Ss18l2, Tnfsf10, Ano10, Slc25a36, Mrpl50, Exosc6, Ptprk, Atp6ap1, Vcpip1, Mpc2, Kyat3, Rpp40, Tmem80, Triobp, Mkln1, Sigirr, Frmd6, Trim65, Hgs, Bzw2, Ube2e1,
Tlk1, Tdrd9, Cyp1a1, Dgcr6, Snx16, Lrrfip1, Lsm1, Cobll1, Tmem94, Sgsh, Cdk5rap3, Taok1, Malt1, Taf5l, Trpm4, Mrps33, Slc23a2, Ptrh1, Rbm45, Fes, Arhgap32, Arl6ip1, Stx1a, Sfxn1, Tmc8,
Mrpl13, Htatsf1, Sgpl1, Ctns, Ryk, Tkfc, Glo1, Cit, Ficd, Slc26a6, Slc52a2, Exo1, Ap2m1, Setd3, Mad2l1, Nek1, Mitf, Hsp90aa1, Pdia6, Klhl22, Slx1b, Zdhhc23, Ddrgk1, Rab38, Pnpla7,
Mrpl51, Plekhb2, Mvb12a, Camk1d, Nfrkb, Fxyd6, Slc25a12, Cpsf6, Abhd16a, Cpne1, Mybl2, Slc3a2, Syne4, Clec11a, Zmym4, Pomp, Uqcrh, Ubr5, Prim1, Osbpl8, Dcxr, Rbm22, Ifrd1, R3hdm1, Hsd17b14,
Rps6kb1, Ppm1k, Ctsd, Hspa9, Sdk2, Rcc1, Dck, Arsb, Snx8, Arhgap33, Usp15, Cdc37l1, Lztfl1, Trim37, Pnma3, Flywch1, Rnasek, Plekha1, Psma2, Acvrl1, Bmpr2, Sft2d3, Usp13, Pole2, Clns1a,
Cenpe, Ltbp4, Etfdh, Rictor, Cpsf1, Cinp, Tmem9, Ascc1, Hps1, Shkbp1, Ints6, Ube2j1, Ptcd1, Manba, Rad54l, Zxdb, Rbmx, Fam3a, Plod1, Map4k1, Aen, Gbp2b, Oplah, Jup, Crtap,
Ttc19, Dhdh, Cox8a, Ywhab, Cyp1a2, Chd1, Slc22a16, Wac, Gna13, Mamdc4, Ilf3, Nkrf, C1qbp, Tmem183a, Tsc22d3, Vmp1, Oxr1, Mr1, Uchl5, Sdad1, Osbpl10, Jchain, Gtpbp2, Nfix, Lztr1,
Slc47a1, Kif11, Cat, Abhd4, Gpr162, Tepsin, Rad23b, Ankhd1, Mapk1, Abtb1, Ada, Rassf7, E2f5, Creld1, Patj, Ncf4, Srsf3, Ltk, Pop5, Bclaf1, Sub1, Rfc5, Smad6, Arpc4, Ckap2l,
Serbp1, Lman2l, Lysmd2, Pds5b, Avpi1, Ncoa4, Eif2ak1, Hps3, Arhgap4, Alg3, Cdkn3, Pigc, Tmie, Yif1a, Usp14, Nol12, Fig4, Piwil2, Etfrf1, Git2, Pcnp, Pdpn, Grpel2, Cyp2s1, Mycbp2,
Smarcd3, Mllt6, Clmn, Fkbp4, Tmem97, Klf2, Tmem59l, Mrpl21, Ces4a, Jazf1, Cxcr4, Rrbp1, Lactb2, Ssbp1, Slc1a5, Tamm41, Vwf, Tbc1d5, Rnf123, Atp6v0d1, Tmem106c, Il2ra, Mcub, Ppig, Tshz2,
Hcfc1, M1ap, Mlph, Rnpep, Fcgrt, Psma4, Kif20a, Lrrc1, Foxj3, Pycr1, Fads3, Plekhf1, Ank3, Bnip3, Ccs, Med8, Prdm1, St3gal1, Alad, Tapbp, Ddias, Timd4, Cd84, Rnasel, Nop56,
Fxn, Hivep2, Poglut1, Arg2, Zp3, Tdo2, Atg16l2, Abcc3, Dicer1, Cebpz, Gsn, Mal, Cdca8, Mrpl1, Scamp3, Sptlc1, Serpine2, Atp6v0b, Fam216a, Ppp1cc, Asf1a, Pcf11, Slc26a11, Yif1b, Parp1,
Ssb, Sde2, Pum3, Triap1, Itgb1bp1, Abcb10, Rnf166, Sh3tc1, Tceal9, Commd8, Cd44, Dek, Capn3, B4galt7, Selenoo, Dact1, Gab3, Cpne3, Uros, Ppihl, Gle1, Rras, Polr1f, Pin1rt1, Sfmbt2,
Abr, Nupr1, Nrros, C1qtnf6, Mrps28, Abce1, Tns1, Mrps30, Tnfrsf1b, Ankrd12, Nipa1, Pecam1, Mrpl58, Cnn3, Sdr39u1, Cdca2, S1pr1, Uba7, Ldlr, Tmsb15a, Polq, Slmap, Rap1b, Rpa3, Mcu,
Clptm1, Lhfpl2, Ccnf, Cavin3, Lemd3, Pigp, Mrpl45, Clcn7, Ripk3, Pcbd1, Arhgap12, Nudt16, Itch, Fbxw4, Kif1a, Msr1, Spns1, Snhg11, Als2cl, Terf2ip, Birc6, Dusp12, Cabyr, Otud4, Emp1,
Wdr82, Armc1, Slc7a1, Vezf1, Fbxo33, Rab3il1, Rassf5, Lpar6, Top3b, Tbc1d2, Sp4, Tspan32, Nfya, Tmem205, Thrap3, Atp6v0c, Tent4a, Cfap410, Scoc, Entpd1, Mat2b, Nck2, Acadvl, Ccng1, Smox,
Yeats4, Osgin1, Aoc1l1, Gemin2, Mcoln1, Stk39, Gcat, Slc38a10, Ube2c, Zmym2, Polr2b, Ms4a4a, Atp6v0a1, Cdh23, Med12, Smarca2, Fam13b, Pold4, Elavl1, Ms4a14, Galk1, Mfhas1, Pla2g15, Fgr, Kctd20,
Tyms, Atp6v1g1, Itga5, Eml3, Rps6ka2, Sertad1, Gtf2f1, Elane, Rps6ka3, Cdk12, Ube2t, Tpra1, Card19, Rrm1, Pim1, G6pc3, Cdk1, Bcap31, Dctpp1, Dagla, Pld1, Ccl3, C3, H2ax, Ncbp2,
Trim44, Dus4l, Prrt2, Ndufaf5, Lef1, Tcf25, Col18a1, Pmpcb, Abcc1, Bccip, Alg13, Plxna3, Dmxl2, Zfhx3, Rsbn1l, Abi1, Ypel5, Tmem115, Fbxw7, Tcn2, Polr1b, Stap1, Hyls1, Rab10, Tmem120a,
Stk16, Tmem219, Pdcd10, Sult1a1, Znhit3, Twnk, Ggnbp2, Capns1, Rbmxl1, Apobr, Ahrr, Tbc1d2b, Vangl2, Setbp1, Uckl1, Scyl2, Ctsa, Septin2, Smc3, Ccdc120, Tubb2b, Comt, Pyroxd2, Prkca, Rnf141,
Nme3, Pten, Eef1e1, Fut8, Hsf4, Gm2a, Slc11a2, Ceacam2, Asah1, Acot1, Capg, Snx20, Bicral, Map3k3, Slc27a1, Tmem138, Tmem237, Pacsin1, Mertk, Clic6, Cytip, Daglb, Ap2a2, Prdm14, Atp6v1f,
Gatad2b, Cav3, Robo3, Timp1, Flnb, Tfpt, Pidd1, Rraga, Mapk13, Nap1l1, Spint2, Metrnl, Snx5, Pole3, Mrpl57, Slc33a2, Hvcn1, Cep135, Eif4ebp2, Mbd6, Set, Slc25a34, Cmc2, Pfkfb4, Tcf3,
Pofut2, Eno3, Tmem234, Pan3, Fbxo5, Cd28, Dennd5b, Nufip2, Mib1, Aggf1, P3h1, Chst13, Aldh3b1, Btn2a2, Dusp18, Osbpl7, Kmt5c, Bub1, Vbp1, Cdc7, Cubn, Gspt1, Idh3g, Stmn3, Matr3,
Csnk1g3, Clec2f, Laptm4b, Zmynd10, Baz1a, Kpna3, Brms1l, Cstf3, Lclat1, Kat2a, Rdh10, Cand1, Serpinf1, Pdgfrb, Slx4ip, Hexb, Gga1, Lamtor1, Msh6, Tbc1d15, Ube2d3, Olfml2b, Pttg1ip, Cep20, Cep350,
Poc1b, Anxa2, Ldha, Thap12, Nt5dc2, Gnpnat1, Gabbr1, Enpp4, Nlgn2, Ctnna1, Lsm5, Wbp1l, Adam15, Gtpbp8, Neto2, Atp6v0d2, Dnajc14, Cfp, Rapgef1, Sfpq, Mrps10, Ska1, Itk, Hsph1, Ssbp2,
Hmgn1, Rtraf, Ado, Psat1, Tagln, Tnk2, Strbp, Gypa, Rnf157, Rbms1, Mgll, Dnajc4, Nipsnap2, Ptk6, Srpx, Dusp4, Supv3l1, Cygb, Il17d, Ubr7, Asxl2, Stk17b, Vac14, Map4k5, Polr2c,
Rpusd4, Cldn7, Riox1, Bmi1, Mapk8ip1, Cimap1b, Marchf7, Emilin2, Them6, Mical1, Rpl27a, Ndc1, Ipo4, Sp3, Dyrk1a, Flcn, Lamtor4, Zbtb48, L3mbtl3, Gpx1, Ndufv2, H2az1, Hmgcl, Foxo1, Sptan1,
Syncrip, Tpcn1, Dkc1, Trim47, Selenoh, Faap100, Tbcd, Psmg1, Slc43a2, Dpm1, Il9r, Stk25, Tcirg1, Mgst1, Mettl5, Mrps21, Ift122, Actb, Hdgf, Ly86, Trim38, Ncapg, Ctnnal1, Spata20, Helb,
Hes6, Arhgap27, Nabp2, Nin, Rab2a, Mroh7, Slk, Kif15, Rcn3, Mkrn2, Tyk2, Exosc8, Macroh2a1, Aff4, Tspan4, Mob3a, Timeless, Topbp1, Fbxo44, Ppp1r15a, Hsdl2, Bloc1s5, Ttc27, Paip2, Dscc1,
Ubxn6, Tmem200a, Npepl1, Hspa8, Zyx, Vdac2, Tnpo1, Jaml, Cyth4, Stil, Myb, Med25, Dcun1d5, Zwint, Tex30, Rnase4, Cog4, Map3k9, Ankrd13a, Arhgap30, Gaa, Apold1, Ube2g1, Golga7, Evi5l,
Zyg11b, Shfl, Apba3, Lrch4, Atg7, Zc3hav1, Tax1bp3, Naca, Rpap2, Zfand2b, Id2, Top2a, Alox5, Bscl2, Faah, Spata13, Usf1, Pilrb2, Snx24, Cuedc1, Plbd2, Il10, Snrk, Pam, Tatdn1,
Stk26, Hmmr, Agtpbp1, Dlst, Elp2, Nfkbiz, Rcl1, Fabp4, Loxl3, Mindy3, Dennd1c, Rsad1, Eaf2, Wdr81, Mrpl11, Sharpin, Ncstn, Lair1, B4gat1, Zmiz1, Ahnak, Itpr1, Nrbp2, Eif4a2, Gldc,
Thap11, Rtca, Efhb, Txnrd2, Dok4, Fam117b, Cd69, Ociad2, Tpx2, Gne, Map3k7, Radx, Pigg, Rgs12, Tmem154, Capza1, Xpo1, Cenpa, Ltv1, Armcx3, Ssh3, Col9a2, Ogfrl1, Helq, Sparc,
Mex3c, Heatr5b, Impa1, Akr1a1, Cenpp, Cdc50b, Eepd1, Ephb2, Cct8, Rgl2, Tut1, Zgpat, Msl3, Lyl1, Rapgef6, Pld3, Tymp, Entpd6, Trit1, Tmem163, Angptl6, Ascc3, Aunip, Strada, Pstpip1,
Psip1, Vcp, Anapc16, Snx14, Lcor, Tpr, Cep55, Slc5a11, Zzz3, Pphln1, Ncor2, Dynlrb1, Gipc1, Slc35b3, Ubap2, Ccdc106, Rpl34, Actn1, Plec, Rnase6, Dtl, Phykpl, Cggbp1, Ppp4r3b, Klhl6,
Nfkbid, Gpr160, Napsa, Mxd4, Khdrbs1, Ndufab1, Frs3, Psme1, Scin, Pkd2l1, Mir22hg, Eif5a2, Gmcl1, Tnfrsf14, Rab2b, Cdk2ap1rt, Chd7, Smim3, Lgals3, Stip1, Copg1, Adap2, Pax8, Htra1, Bin2,
Spsb3, Sds, Slc6a6, Glb1, Tubb2a, Pdik1l, Wnt10b, Zdhhc7, Zcchc7, Bcs1l, Marchf2, Clec3b, Brix1, Accs, Nubp1, Hddc2, Gsdmd, Mast4, Ccdc71, P2rx4, Cdkn2c, Vcam1, Pno1, Ccnd2, Slc8b1,
Casd1, Ppp2r2b, Cdkal1, Smarcc1, Ddx41, Micu2, Kbtbd11, Bmyc, Thoc1, Sort1, Adora2b, Mrpl3, Atp2c1, Dis3l, Ddx47, Tpcn2, Lins1, F5, Samd3, Asgr2, Dusp8, Rims4, Ncoa3, Col6a3, Aph1b,
Themis, Gtpbp4, Fam174a, Papola, Phf21a, Gchfr, Armcx2, Ecm1, Apbb3, Prkcd, Pik3r5, Gpr137, Ahctf1, Ccnb2, Lpin1, Ascc2, Eif4g1, Stat1, Cenpm, St6galnac2, Paics, Myh10, Msn, Nagk, Rhbdd2,
Rassf4, Dmap1, Rsu1, Wnt10a, Creb3l2, Tnfrsf9, Uri1, Rnaseh1, Ntn5, Tmem175, Foxj1, Zc3h8, Timm17b, Brd4, Birc2, Gorasp2, Flad1, Zbtb25, Nup88, Tmem143, Amt, Cdk11b, Cib2, Gnl3, Rsl24d1,
Tcea3, Zhx1, Tpd52l2, Ccnb1ip1, Upf2, Ergic3, Lcn12, Lrpap1, Tmem255b, Slain1, Fam193b, Net1, Zcchc12, Ube2n, Taf15, Ctla4, Gins2, Renbp, Slc35f6, Sema4a, Tent4b, E2f2, Dtx1, Dcun1d1, Hacd1,
Wdr11, Slc67a1, Tnfrsf10b, Cyb561a3, Pdcd4, Scaf4, Cyba, Nsrp1, Prdm8, Eapp, Hsf2, Psenen, Rplp1rt, Ttk, Usp47, Aplp2, Melk, Asb1, Cwc27, Erh, Srpk1, Stk36, Mgat1, Trim3, Rsbn1,
Mras, Sumo3, Suz12, Mthfd2, Dido1, Cct4, Gprasp3, Stag2, Extl2, Parvg, Cnot1, Csnk1a1, Vrk1, Aldh16a1, Vcf1, Slc5a8, Mpzl2, Gpn1, Cstb, Myl12b, Rbm15, Trip13, Ptger4, Cxcr3, Arid3a,
Cldn23, Lgals1, Ebna1bp2, Vkorc1, Atp6v1d, Vps28, Hyal3, Tomm20, Bmp2k, Nsmce1, Telo2, Avp, Gak, E4f1, Nudt14, Malsu1, Gramd1c, Ebf3, Trabd, Vps16, Cmip, Csad, Uba6, Tdrd1, Nusap1,
Mff, Arhgap15, G3bp1, Nup205, Psmd6, Dgat1, Tspan5, Adhfe1, Cul3, Ywhaq, Orai3, Acvr1b, Adcy4, Agap3, Enoph1, Mcm6, H3c13, Crat, Tcf4, Exosc3, Cox19, Lmbrd1, Aspm, Mycn, Kif2a,
Cd55, Cpq, Gzmn, Mutyh, Dlat, Cdc123, Nptx1, Tubg2, Hmox1, Leprotl1, Nadk, Tpm2, Smagp, Vma21, Larp1b, Slc2a8, Palld, Cyp2u1, Cacna2d4, Trmt10c, Gnl1, Chek1, Cd82, Irf2bp2, Arfgap2,
Strap, Rasal1, Laptm5, Tgfbr3, Bub1b, Cenpf, Nol7, Ipcef1, Phactr1, Dhrs9, Gimap6, Noxa1, Gpr180, Map4, Septin7, Actr6, Usp1, Ctsl, Wdr86, Ndfip2, Acat2, Man1b1, Myo1f, Pura, Ptbp3,
Plau, Exoc3, Mbnl1, Sema6b, Elf4, Ccdc59, Sgpp1, Acp5, Tk1, Eif5a, Prss23, Rnf114, Zfp37, Cyb5b, Dpep2, Lmna, Ninj1, Map3k6, Cd47, Itsn1, Josd2, Pdhx, Col6a2, Coq10b, Auh,
Ptma, Pcmt1, Slc25a19, Cog1, Eif4g2, Adprm, Sdsl, Recql, Sipa1, Mrpl43, Dpp7, Aurkb, Hoxb4, Slc5a3, Nop58, Nadsyn1, Cd3e, Slc61a1, Pacs2, Rab3gap1, Camkk2, Celf6, Hnrnpr, Denr, Grn,
Gmnn, Impdh1

Gene set: HDACi-4b Treated PBMCs From Friedreich Ataxia Patients Vs Controls GSE30933
Study: GSE30933
